EPHB2
Homo sapiens, Enrichr library LINCS L1000 CRISPR KO Consensus Sigs

Set type: genes differentially expressed after knockdown, knockout, mutation or overexpression of the named gene
Resource: https://maayanlab.cloud/sigcom-lincs/#/Download

Up-regulated or higher (247):
ABCC3 ABCC4 ABHD11 ACD ACTA1 ACTG2 ADARB1 ADCY1 AHR AK5 AKR1C3 ANKMY2 ANPEP ANXA10 APC APLP2 ARHGAP32 ARL6IP1 ASAP2 ASMTL ASPM B3GALNT1 BAMBI BCHE BEX1
BID BPHL C1GALT1C1 C2CD5 CA11 CA12 CA2 CALB1 CCNA2 CCNE2 CCNF CD200 CD58 CD9 CDC20 CDCA4 CDH1 CENPF CEP55 CHN1 COBL COLEC12 CPNE1 CPT1A CRIP1
CTNNA2 CXCL14 CXCR4 CYP1B1 CYP26A1 DAXX DCLK1 DENND1B DEPTOR DHTKD1 DIP2C DNM1L DPYSL2 DSCC1 DSP DSTN ECT2 EFHD1 EFNB3 EHF ELF4 ELF5 EMX2 ENO2 EPCAM
ERGIC3 ESR1 ESRP2 EXPH5 F13A1 FBP1 FCER1A FGF13 FGFR2 FGFR3 FKBP1B FLNA FXYD3 FZD5 GABBR1 GALNT3 GALNT7 GAP43 GASK1B GINS1 GNLY GPNMB GPR88 GPRC5B GPSM2
GRIA1 GSR GUSB HACD1 HAT1 HEY2 HIC2 HMG20B HMGB2 HNMT HOXB2 HOXB6 HOXC10 HPGD HSD17B6 IARS2 IGFBP2 IGFBP5 IL17RB IL1RAP IMPA2 IRS1 IRX5 ITGA6 KCNMB1
KCNN2 KIF14 KRT13 KRT19 LAMP5 LIN28A LRP12 LY6E LYPLA1 MAFB MATN2 MB MCL1 MCM6 MEIS1 MMP1 MMP9 MYBL1 MYBPC1 NAE1 NCAPD3 NELL2 NETO2 NFATC3 NHERF1
NPAT NQO1 NRGN NT5E NTS NUDT11 NUDT3 NUSAP1 OLFM1 OSBPL1A P2RX5 PCNA PDGFC PDLIM3 PDP1 PERP PHLDA1 PHTF2 PLAAT4 PLAC8 PLBD1 PLCB1 PLEKHA5 PLPBP PMM2
PNMA2 POLE2 POSTN PRKCB PRNP PSIP1 PTPRZ1 PTS RAB23 RAMP1 RANBP1 RDX RESF1 RIPK4 RNF128 RNF138 RPS4Y1 S100A10 S100A14 SALL2 SCML1 SERPINE2 SETD6 SHROOM2 SIGMAR1
SLC1A1 SLC25A6 SLC27A3 SMS SNCA SORL1 SPART SPOCK1 SPRED2 SPRR3 ST6GALNAC2 ST8SIA1 STK26 STK39 SUCLG2 SUMO3 SUSD5 SYNM TBC1D9 TBXA2R TCTA TFF3 TFPI THBS1 THY1
TLK2 TMEM123 TMEM14A TMEM158 TMEM230 TNNT1 TNS3 TOM1L1 TRIB2 TSPAN4 TUBB2A TUBB2B TUSC3 TWSG1 VAMP8 VANGL1 WEE1 WNT5A YTHDF1 ZMIZ1 ZNF239 ZNF395

Down-regulated or lower (245):
TMCC1, TLE2, REG1A, ZC2HC1A, CLPX, QDPR, E2F2, IFI27, CRELD2, DNTT, TBX3, DLST, RARRES2, CCT5, GAB2, ADH1B, EPHB2, KLK6, MLLT11, DNAJC7, SCD5, CCDC86, DACH1, PDZK1IP1, HGD,
RARRES1, FZD6, GBP1, SEMA3B, CYBB, SLPI, GPER1, OXTR, CDC34, COL16A1, CFTR, SPRY4, GSTM3, PLA2G2A, TCF12, AKR1B10, NEFH, ABHD4, TBX2, BEX3, VAT1, DEPP1, SFTPC, TNFAIP2, U2AF1,
CCL4, COL9A3, HYOU1, DOCK9, BTG2, TGFBI, CTH, PPARG, ATP9A, ANXA3, NOTCH3, SMARCD3, LIMCH1, CD163, TCN1, ORC1, DDR2, SYNPO, SOD3, C4BPA, KIF1A, RHOBTB3, CAMP, ALAS1, ID3,
FOSB, DHDDS, CDA, AEBP1, ACO1, CDKN2A, SPON1, JCHAIN, NOSIP, SOX11, DDIT3, RGCC, PDZD2, C1QB, GPX3, LAMC2, TRAK2, DNAJB9, MMP3, GALNT14, KAZN, LXN, NCF2, ZBTB20, RPS6KA2,
BPGM, SDF2L1, RBP1, SFTPB, SH3TC1, ATF3, CD34, ELOVL5, CXCL10, STK10, HLA-DPA1, PON3, MEIS2, IL13RA2, AGTR1, TPD52L2, KLK7, JUNB, ASNS, CCND3, ANXA6, AGT, TMED5, DEFA6, ME1,
DCN, SPARCL1, CIDEC, AZGP1, PIGR, KCNK3, RGS5, YWHAE, EDN1, GDPD5, MCAM, ABCA8, ALDH1A1, AIM2, GNA11, AQP1, TTC1, HSPA5, LCN2, FASN, SOX9, FPGS, POU4F1, RELN, CLDN5,
RRAGD, CLTB, PROM1, SCD, PLAGL1, SOCS2, UGT2B28, SLC12A2, ASS1, G0S2, HLA-DQB1, LGR5, ZEB1, IFI16, PBX3, FSTL3, COMP, CXCL8, DEFB4A, CHAC1, MAPKAPK2, NEBL, CD36, DUSP11, STAB1,
SERPINF1, F3, BST2, DNAJB2, AKAP12, CST6, DHCR7, TCIM, CDKN1A, FAIM, UCHL1, SECISBP2L, TIMP4, KRT7, INHBB, PCDH17, HLA-DPB1, SEMA6A, KANK1, VLDLR, C1QA, GLCE, PFDN6, KRT14, SLC5A6,
ELK3, OPHN1, CCDC92, CTSG, MBNL2, MEOX2, LIPE, PLVAP, NT5DC2, RGL1, CDKN1C, ROBO1, FGFR1, PTPRD, MTF2, NRCAM, ADGRL2, STXBP6, IL33R, CYB5A, NMB, RXYLT1, CYP4B1, RUNX1, KRT23,
GJA1, REG3A, RUFY3, MPO, PRKAR2A, GPX2, IRF8, EIF5A, CLEC2B, GGT1, TCF4, PLIN1, UBE2J1, CLU, TTC39A, HMOX1, AKR1B1, TRIB3, CLGN, PSMB7
